Gene set: Bcl11B Catastrophic Autoimmunity Aspects GSE120946 1
Species: Mus musculus
Database: Enrichr library RNAseq Automatic GEO Signatures Mouse
Study: GSE120946
Set type: genes differentially expressed between conditions of a GEO RNA-seq study

Up-regulated or higher (250):
Nipa2, Ggt1, Sft2d2, Ear2, N4bp2, Csf2rb2, Slc45a3, Rev3l, Gzma, Luzp1, Rgl1, Frmd4b, Icosl, Sh2d1b1, Mcoln2, Galnt4, Slc26a11, Srgap3, Fgr, Ehd4, Tha1, Usp28, Cd300a, Fcer1g, Rbpms,
Tnfsfm13, Acsl6, Prex1, Hmox1, Scarf2, Rap1gap2, Ap5b1, Hes1, Zfp768, Itgb3, Lgals3, Pcyox1, Clcn3, Slfn10, Aoah, Cd209b, Lyz2, Dennd4c, Clec12a, Fcgr4, Osbpl5, Trafd1, Dnm1, Cables2, Lgmn,
Mafb, Tirap, Cd160, GM20425, Gm10039, Slc16a10, Nol4l, Tdrp, Spic, Gramd1a, Tcstv6a, Mtcl2, Mrc1, Ganc, Atp8b4, Slc25a33, Card10, Nedd4, Pim2, Hs3st3b1, Tnfsf12, Plekhg5, Dennd3, Lyst, Lifr,
Trim56, Elf4, Anxa2, Nhsl2, Siglece, Dapl1, Cd244a, Igf1, Pde4a, Xylt1, Iqgap2, Capn5, Prkd3, Pgam1-ps2, Epb41l4b, Kmt2c, Bmf, Sanbr, Fes, Pdgfb, Gm4202, Lgals3bp, Cep85, Vipr1, Syne2,
Cited4, Wdfy4, Fcgr3, Themis2, Itga4, Lig3, Nr1h3, Runx3, Klrb1b, Mapk12, Klrd1, Ldlrap1, Klrk1, Lrp1, Appl2, Rnf213, Gm2223, Csf2rb, Slfn9, Nherf2, Lyn, Zbtb37, Tgfbr3, Ly86, Sspo,
Spns3, Kit, Rtn4rl1, Atad2b, Ern1, Trf, Zbed6, Wscd1, Ly6c2, Klrb1f, Itgam, Emid1, Pde2a, Akr1b7, Macf1, Gm11346, Zfp629, Itga9, Clec9a, Mag, Cracr2a, Ssh3, Ankrd52, Anxa3, Adamtsl2,
Ak8, Cd9, Plcg2, Ggt5, Tmem198, Gramd1b, Marchf8, Tnfaip2, Ncr3-ps, Aldh3b1, Slc8a1, GM14548, Gm15280, Ifi204, Zbtb20, Fuca2, Tns3, Adgre1, Gm26992, Slc16a9, Apobr, Il12rb2, Itga2, Spib, Cd300e,
Nfam1, Pde3b, Ifit3, Emb, Wdfy3, Zeb2, G430049J08Rik, Fasn, Itgax, Plbd1, Mcf2l, Pira1, Sulf2, Smtn, Pla2g7, 2900026A02Rik, Slpi, Apol7c, Tfcp2, Qrfp, St3gal1, Xdh, Clnk, Cdc42ep2, Chst11,
Rgs3, Xkrx, Klhdc2, Tbc1d8, Batf3, Rpgrip1, Slc40a1, Kctd11, Cxxc5, Rps6ka5, Tyrobp, Tm6sf1, Adamtsl4, Pirb, Ccdc102a, Zzef1, Gvin-ps6, Tmem26, Vasn, Slc2a6, Fam227a, Bsn, Muc20, Dapk2, Bcar1,
Sh3bp4, Nav1, Acad12, Lilra5, Mpeg1, Palm, Syk, Clec4n, Selenbp1, Rassf4, Stard9, Dhx33, Olfm1, Brwd1, Jup, Abca9, Arap3, Dusp6, Ca2, Ppp1r3f, Hectd2, Lnpep, Tnfrsf21, Slc41a2, Gstm1

Down-regulated or lower (250):
1110032F04Rik, 9130401M01Rik, Acot9, Acp5, Amd1, Aopep, Aprt, Areg, Arhgap5, Arl5a, Arl5c, Ascc1, Atp9a, Aven, Bcam, Bcl11b, Bmyc, Ccdc92, Ccr7, Ccr8, Ccs, Cd72, Cdc42se2, Cdipt, Cdk2ap2,
Cdkn1a, Cep41, Chd3, Cox7a2l, Crem, Crim1, Crmp1, Cst7, Ctla4, Dennd5a, Dnah7a, Dnaja4, Dnajc9, Dpysl2, Dst, Dusp10, Dusp4, Dusp5, Eef1akmt1, Eef1b2, Eef1g, Eif3f, Eif3h, Eno3, Ephx1,
Ergic1, F2r, Fam169b, Fau, Galm, Gata1, Gbp2b, Gbp3, Glyctk, Gm10275, Gm13835, Gm15500, Gm16042, Gm29216, Gm3468, Gm3650, Gm3667, GM42742, Gm6158, Gm8108, Gm8281, Gm8813, Gm9797, Got1, Gpr83,
Gprasp2, Gsta4, Gsto1, H2-Ob, H2az1, Hmgn3, Hopx, Hspe1, Ifngr1, Ift38, Igsf23, Ikzf4, Il10, Il2ra, Il6ra, Impdh2, Itga6, Itgae, Itgb8, Izumo1r, Klf9, Klk8, Krt83, Lag3, Lat,
Lclat1, Ldhb, Lrig1, Lrrc32, Lsm12, Ly6c1, Lzts2, Map6, Matk, Mbd3, Mcub, Mdfic, Mettl23, Mgmt, mt-Atp6, mt-Co3, mt-Cytb, mt-Nd1, mt-Nd2, mt-Nd3, mt-Nd4, mt-Nd5, Mtss1, Mxi1, Myo1e,
Myo3b, Nfkbil1, Nme2, Nop53, Nrp1, Nt5e, Ntn4, Oat, P2ry10, P4ha1, Pard6g, Park7, Penk, Pgpep1l, Phgdh, Pla2g4f, Prdx6, Prg4, Pros1, Ptger4, Ptges3, Rack1, Rcn1, Rgs1, Rgs10,
Rln3, Rpl10a, Rpl11, Rpl13, Rpl15, Rpl17, Rpl18a, Rpl21, Rpl23, Rpl23a, Rpl24, Rpl26, Rpl27a, Rpl3, Rpl30, Rpl35rt, Rpl36, Rpl36a, Rpl37, Rpl39, Rpl4, Rpl6, Rpl8, Rps14, Rps15,
Rps16, Rps17, Rps18, Rps19, Rps20, Rps23, Rps24, Rps26, Rps28, Rps4x, Rps5, Rps8, Rragd, Rundc3b, Saraf, Sdcbp2, Selenof, Serpinc1, Sfn, Sgpp1, Sh2d2a, Sh3bgrl2, Sh3bp5, Sh3gl3, She,
Siral2, Sit1, Skil, Slamf1, Slc22a5, Slc25a25, Slc28a2b, Slc35f2, Smpdl3a, Snx18, Socs2, Sod1, Sp6, Stim2, Stra6, Stx1a, Synj2, Tasp1, Tbc1d30, Tbc1d4, Tbxa2r, Tgif1, Tiam1, Tiparp, Tle1,
Tmem64, Tnfaip8, Tnfrsf18, Tnfrsf4, Tnfrsf9, Tomm20, Tph1, Tpt1, Trac, Trex1, Trim59, Twf2, Twsg1, Ubald2, Ube2q2l, Uba52, Ubl3, Vopp1, Vps37b, Wdr82, Wls, Xxylt1, Zfp1, Zfp692, Zrsr2-ps1
